# Perturb_6411_KD_PTPRN3_SRP241678

Organism: Homo sapiens
Source: Harmonizome dataset PerturbAtlas Signatures of Differentially Expressed Genes for Gene Perturbations
Set type: gene perturbation
Association: gene-gene perturbation associations by differential expression of gene A following perturbation of gene B
Measurement: gene expression by RNA-seq

KD perturbation targeting PTPRN3 in gliobastoma cell U87 cell line (Study accession: SRP241678) (PerturbAtlas)

Increased expression (4):
- C12orf60 (chromosome 12 open reading frame 60)
- NLRC4 (NLR family CARD domain containing 4)
- ZNF692 (zinc finger protein 692)
- GRIN2C (glutamate ionotropic receptor NMDA type subunit 2C)

Decreased expression (14):
LCORL ERN2 LRRC41 SYNC POLG ITFG2 PTPMT1 INTS8 PAQR4 FANCD2OS PMCH NT5DC4 C19orf44 MLX
